Brainstem Hoxa5 Postnatal 21 GSE103390 1
Mus musculus, Enrichr library RNAseq Automatic GEO Signatures Mouse

Study: GSE103390
Set type: genes differentially expressed between conditions of a GEO RNA-seq study

Up-regulated or higher (249):
Flywch1 Gm7452 Prdm6 Cd200 Acacb Slc27a3 Wdr6 Zcchc12 Cyb561 Trpc5 Chrm2 Rilp Pdxk Tctn1 Tango2 Kirrel2 Bcan Tmem179 Abcb8 Mrpl39 Disp2 Cox7c-ps1 Thoc3 Irs4 Zfp1009
Gbp4 Casp1 Zfand2a Scamp1 S2bpcox16 RP23-9C19.1 Zdhhc22 Gm5617 Cd72 Tmsb15b2 H2-K1 Ccdc141 Gaa Dusp18 Ephb3 Gm6644 Ror2 Nap1l5 Ccdc121 Grpr GM26602 Cd74 Vrk2 Arrdc2 Fgfr3
Casr Kcnh7 Bbs4 Gm13463 Ahcy Meis2 Pcsk5 Slc9b2 Pde1a Evx2 Eogt Paqr5 Uchl1 Sack1d Gm20517 Mgp Agt Rin2 Vmn2r84 Gng7 Zgrf1 Rnpc3 Scn3a Trp53inp1 Trub1
Lurap1l Ass1 Itprid2 Rgl2 Uri1 Psmb5 Lmo3 Gm6311 H2-Q4 Mrc2 Lrrc8a Camk1g Pnpla7 Gm21981 Or51q1b-ps1 Maff Pcdh17 Ap2m1-ps Mybl1 Rxra Rpl34-ps1 Gm17509 Gm5977 Slc37a1 Vamp1
Gpt2 Pdgfra Map7d2 Ccdc184 Nrap Lypd6b Fgf2 Eif1a Slc2a1 BC067074 Relt Shfl Basp1 Fgf12 Phyhd1 Prkn Klhl12 Gbp3 Gm2163 Cemip2 Uhmk1 Nkrf Hras Itpr2 Fam169a
Slc7a5 Tsc22d3 Znrf2 Napb Gvin-ps2 Grm8 Slc52a3 Plin4 Rapgef6 Auh Saraf Tdrd5 Usp22 Ism1 Gm16459 Sbsn Glul Hs6st2 Tssc4 Leprotl1 Gm5795 Prom1 Mns1 Ifitm7 Rhpn2
Gm2897 Ralgps2 Atosa Lsm7 5730455P16Rik Pomgnt2 Nat8l Ecel1 Adgrf5 Tnfrsf21 Ndn Duxbl1 Trmt112 Spata31f3 Ifit1bl1 Ebf3 Sertm1 Dnaaf10 Zfp740 Sgms1 Nudt10 Rtl8c Dbh Cldn1 Zmat4
Mta3 Rps7-ps3 Tmem19 Gpr101 Pawr Gng2 Gm28661 Slc7a14 Sgk3 Dhdds Gjb6 Tmem248 Nudt11 Gm128 Adipor2 Tmem130 Olfm2 Lrriq1 Mfrp Sdc4 Hapln1 Abcc4 Cer1 Ttr Bbc3
Prr32 Tekt5 Retsat Tmem132c Pnma3 Gm17048 Zfp784 Htr3a Il7r Mmut Neto1 Mdga1 Enpp5 Cdkn1a Herpud1 Adnp Lars2 Xlr4b Gm4925 Cntnap2 Rufy4 Mrps12 Atp6v0c Tekt4 Eml2
Cd83 Pcolce2 Pakap Gm29013 Rbms3 Tusc1 Piwil2 Iigp1 Fkbp5 Angptl4 Mfsd2a Hif3a Clec1a Zbtb16 Gga2 Eno4 Gm3164 Tpbgl Perp Onecut1 Gm10406 Gstz1 Map3k6 H2-Aa

Down-regulated or lower (250):
Abhd16a, Ablim3, Actl10, Adamts18, Adcy1, Afap1l2, Ahcyl, Ajm1, Ak4, Akt2, Alms1, Als2, Apoo-ps, Appl2, Aqp4, Arhgap10, Arhgef33, Asph, Astn2, Atl2, Atp1a1, Atp2a3, Barhl2, Bcl2l15, Bmp1,
Boc, Btbd3, Btg1, Ca8, Ca9, Cacna1e, Cadm3, Cadps2, Calb1, Camk2d, Camk4, Camkk2, Cbln1, Cbln3, Ccnd1, Ccnl1, Cdc42bpg, Cdc42ep4, Cdh15, Chd7, Chn2, Clvs1, Cnksr2, Cnksr3, Cnpy1,
Cnr1, Col18a1, Cox16, Creb5, Crhr1, Crtam, Dab2ip, Dact1, Dgkd, Dgkz, Dhrs11, Dipk2a, Duox1, Dusp5, Eml1, En2, Epha3, Eps8, Erc1, Eri1, Etv1, Exph5, Fam107a, Fam184b, Fat1,
Fat2, Fermt2, Fhip2b, Foxn2, Frrs1l, Fzd10, Gabra6, Gabrd, Galnt13, Gas7, Gdf10, Gdf11, Gins2, Gm10251, Gm10297, Gm12366, Gm13378, Gm13394, Gm14288, Gm15429, Gm17087, GM42742, Gm4724, Gm6374, Gm9794,
Gng13, Gprc5c, Grid2, Grik2, Grin2c, Grm1, Grm4, H2bc23, H4c16, Hnrnpm, Homer3, Hopx, Icmt, Il16, Il20rb, Inka2, Inpp5a, Rif1, Ipcef1, Irf3, Itpka, Itpr1, Jmjd1c, Jup, Kcnd2,
Kcnj12, Kcnk10, Khnyn, Lin7a, Lrrtm3, Ltbp2, Lurap1, Map3k5, Mapk7, Med20, Megf11, Mindy2, Mmp24, Mpp3, mt-Co2, Mtch2, Mtcl1, Mtss1, Mybpc1, Mybpc3, Myh9, Neb, Necab3, Neurod1, Neurod2,
Nfib, Nptx1, Nrep, Or6c220-ps1, Pan3, Pax6, Paxbp1, Pcp2, Pcp4, Pde1c, Pde5a, Phyhip, Plch2, Plxnd1, Polh, Ppfia4, Ppp1r17, Prkcg, Ptprr, Pvalb, Pxylp1, Pyroxd2, Rbfox3, Rcor2, Reln,
Rhox4b, Rims1, Rnf112, Rnf133, Rock2, Rps2-ps10, Rps6ka1, Ryr1, Sbk1, Sel1l3, Sla, Serinc2, Serpinh1, Shf, Sigmar1, Ski, Slc16a11, Slc17a7, Slc1a3, Slc1a6, Slc22a4, Slc38a5, Smarcd2, Smg1, Sphkap,
Sptbn2, Srgap2, St18, St6galnac4, St8sia5, Stard5, Stk17b, Stmn4, Sybu, Syne1, Syt4, Tasor, Tbata, Tchp, Tek, Tiam1, Tll1, Tmem132a, Tmem240, Tmem256, Tnc, Trhde, Trim62, Triobp, Trmt9b,
Tspan9, Tstd3, Ttpa, Tyro3, Unc13c, Usp3, Ust, Vmn1r4, Wnt7a, Wscd2, Xkr7, Yipf5, Yy2, Zbtb18, Zbtb6, Zfhx2, Zfp521, Zfp672, Zfp93, Zfpm2, Zfyve28, Zic1, Zic2, Zic4, Zic5
